# CPC005 MCF7 24H-ca-074-me-10.0

Organism: Homo sapiens
Source: Enrichr library LINCS L1000 Chem Pert
Set type: genes differentially expressed after treatment with a drug or compound
Resource: https://clue.io/

Up-regulated or higher (45):
- CD81 (CD81 molecule)
- CLN3 (CLN3 lysosomal/endosomal transmembrane protein, battenin)
- CACNA1I (calcium voltage-gated channel subunit alpha1 I)
- RPAP1 (RNA polymerase II associated protein 1)
- B3GALT1 (beta-1,3-galactosyltransferase 1)
- ARHGAP28 (Rho GTPase activating protein 28)
- ZNF148 (zinc finger protein 148)
- METTL4 (methyltransferase 4, N6-adenosine)
- ANKRD12 (ankyrin repeat domain 12)
- ATP1B1 (ATPase Na+/K+ transporting subunit beta 1)
- TFDP2 (transcription factor Dp-2)
- APEH (acylaminoacyl-peptide hydrolase)
- NOC2L (NOC2 like nucleolar associated transcriptional repressor)
- KCND3 (potassium voltage-gated channel subfamily D member 3)
- EP300 (EP300 lysine acetyltransferase)
- PMM2 (phosphomannomutase 2)
- ERGIC3 (ERGIC and golgi 3)
- PTK2B (protein tyrosine kinase 2 beta)
- LYRM1 (LYR motif containing 1)
- MBNL2 (muscleblind like splicing regulator 2)
- C11ORF48
- LOC100170939
- MAPKBP1 (mitogen-activated protein kinase binding protein 1)
- ALDH3A1 (aldehyde dehydrogenase 3 family member A1)
- CASKIN2 (CASK interacting protein 2)
- CDHR1 (cadherin related family member 1)
- POLD4 (DNA polymerase delta 4, accessory subunit)
- AMZ2 (archaelysin family metallopeptidase 2)
- OR10J1 (olfactory receptor family 10 subfamily J member 1)
- IL12A (interleukin 12A)
- ERLIN1 (ER lipid raft associated 1)
- CTBS (chitobiase)
- ABCA1 (ATP binding cassette subfamily A member 1)
- ZZEF1 (zinc finger ZZ-type and EF-hand domain containing 1)
- ACTL6B (actin like 6B)
- PROS1 (protein S)
- ZZZ3 (zinc finger ZZ-type containing 3)
- CES1P1 (carboxylesterase 1 pseudogene 1)
- CELF2 (CUGBP Elav-like family member 2)
- SYNGR3 (synaptogyrin 3)
- BNC2 (basonuclin zinc finger protein 2)
- MAP2K4 (mitogen-activated protein kinase kinase 4)
- ALDOB (aldolase, fructose-bisphosphate B)
- OGN (osteoglycin)
- ACTG1 (actin gamma 1)

Down-regulated or lower (14):
ALDOB ATF4 CAPN9 CCNH CPSF7 DYRK1B IKBKB ISL1 ZSCAN5A ZSWIM1 ZWILCH ZWINT ZXDB ZXDC
